Organism: Homo sapiens
Source: Enrichr library LINCS L1000 Chem Pert
Set type: genes differentially expressed after treatment with a drug or compound
Resource: https://clue.io/

Up-regulated or higher (118):
- ARL6IP4 (ARF like GTPase 6 interacting protein 4)
- LMX1B (LIM homeobox transcription factor 1 beta)
- HSPA1L (heat shock protein family A (Hsp70) member 1 like)
- PAGR1 (PAXIP1 associated glutamate rich protein 1)
- PTK2B (protein tyrosine kinase 2 beta)
- CLCNKB (chloride voltage-gated channel Kb)
- NPR1 (natriuretic peptide receptor 1)
- PCLAF (PCNA clamp associated factor)
- MTERF3 (mitochondrial transcription termination factor 3)
- ZNF362 (zinc finger protein 362)
- ALG8 (ALG8 alpha-1,3-glucosyltransferase)
- ABR (ABR activator of RhoGEF and GTPase)
- DTNB (dystrobrevin beta)
- HEMK1 (HemK methyltransferase 1, mitochondrial release factors N(5)-glutamine)
- ABCF2 (ATP binding cassette subfamily F member 2)
- IGHM (immunoglobulin heavy constant mu)
- DDO (D-aspartate oxidase)
- CREB3L1 (cAMP responsive element binding protein 3 like 1)
- CTBP2 (C-terminal binding protein 2)
- AURKA (aurora kinase A)
- YME1L1 (YME1 like 1 ATPase)
- DMWD (DM1 locus, WD repeat containing)
- HAVCR1 (hepatitis A virus cellular receptor 1)
- CLN8 (CLN8 transmembrane ER and ERGIC protein)
- SLC14A2 (solute carrier family 14 member 2)
- THAP11 (THAP domain containing 11)
- DCTN5 (dynactin subunit 5)
- AP2S1 (adaptor related protein complex 2 subunit sigma 1)
- HECW1 (HECT, C2 and WW domain containing E3 ubiquitin protein ligase 1)
- ELF5 (E74 like ETS transcription factor 5)
- ADCY2 (adenylate cyclase 2)
- TCERG1 (transcription elongation regulator 1)
- CLDN15 (claudin 15)
- APOOL (apolipoprotein O like)
- TCEAL4 (transcription elongation factor A like 4)
- CENPS (centromere protein S)
- HMGA2 (high mobility group AT-hook 2)
- TGFB2 (transforming growth factor beta 2)
- TOX4 (TOX high mobility group box family member 4)
- KNL1 (kinetochore scaffold 1)
- BRD3OS (BRD3 opposite strand)
- CEP104 (centrosomal protein 104)
- CAPN10 (calpain 10)
- MAIP1 (matrix AAA peptidase interacting protein 1)
- CYP2W1 (cytochrome P450 family 2 subfamily W member 1)
- SNCA (synuclein alpha)
- B4GALT7 (beta-1,4-galactosyltransferase 7)
- NSDHL (NAD(P) dependent 3-beta-hydroxysteroid dehydrogenase NSDHL)
- BICRAL (BICRA like chromatin remodeling complex associated protein)
- GRID2 (glutamate ionotropic receptor delta type subunit 2)
- HNRNPAB (heterogeneous nuclear ribonucleoprotein A/B)
- CHRNA9 (cholinergic receptor nicotinic alpha 9 subunit)
- HOMER2 (homer scaffold protein 2)
- CCDC106 (coiled-coil domain containing 106)
- PPARG (peroxisome proliferator activated receptor gamma)
- CDH3 (cadherin 3)
- DAPK1 (death associated protein kinase 1)
- EPOR (erythropoietin receptor)
- HHLA1 (HHLA1 neighbor of OC90)
- C2CD5 (C2 calcium dependent domain containing 5)
- ALG12 (ALG12 alpha-1,6-mannosyltransferase)
- CEP76 (centrosomal protein 76)
- ANP32A (acidic nuclear phosphoprotein 32 family member A)
- ITGA7 (integrin subunit alpha 7)
- ASMTL-AS1 (ASMTL antisense RNA 1)
- ARSD (arylsulfatase D)
- CAP2 (cyclase associated actin cytoskeleton regulatory protein 2)
- SMNDC1 (survival motor neuron domain containing 1)
- BAX (BCL2 associated X, apoptosis regulator)
- DYRK1B (dual specificity tyrosine phosphorylation regulated kinase 1B)
- CCDC59 (coiled-coil domain containing 59)
- APOE (apolipoprotein E)
- ZNF512B (zinc finger protein 512B)
- FOXC2 (forkhead box C2)
- ODR4 (odr-4 GPCR localization factor homolog)
- CCDC30 (coiled-coil domain containing 30)
- BMP10 (bone morphogenetic protein 10)
- ADAMTS8 (ADAM metallopeptidase with thrombospondin type 1 motif 8)
- CCND2 (cyclin D2)
- C11orf71 (chromosome 11 open reading frame 71)
- UGCG (UDP-glucose ceramide glucosyltransferase)
- CYP51A1 (cytochrome P450 family 51 subfamily A member 1)
- NEU2 (neuraminidase 2)
- CCKBR (cholecystokinin B receptor)
- DTNA (dystrobrevin alpha)
- IFNGR1 (interferon gamma receptor 1)
- PRPF18 (pre-mRNA processing factor 18)
- UBQLN2 (ubiquilin 2)
- CORO1A (coronin 1A)
- CHD8 (chromodomain helicase DNA binding protein 8)
- RECK (reversion inducing cysteine rich protein with kazal motifs)
- ICAM1 (intercellular adhesion molecule 1)
- CSF2RA (colony stimulating factor 2 receptor subunit alpha)
- H2BC4 (H2B clustered histone 4)
- ATXN10 (ataxin 10)
- BTF3P11 (basic transcription factor 3 pseudogene 11)
- CHD7 (chromodomain helicase DNA binding protein 7)
- DYRK2 (dual specificity tyrosine phosphorylation regulated kinase 2)
- ALDH7A1 (aldehyde dehydrogenase 7 family member A1)
- ASRGL1 (asparaginase and isoaspartyl peptidase 1)
- HSD17B11 (hydroxysteroid 17-beta dehydrogenase 11)
- PPCDC (phosphopantothenoylcysteine decarboxylase)
- HACL2 (2-hydroxyacyl-CoA lyase 2)
- TAFAZZIN (tafazzin, phospholipid-lysophospholipid transacylase)
- GRK2 (G protein-coupled receptor kinase 2)
- ATXN2L (ataxin 2 like)
- CHMP1B (charged multivesicular body protein 1B)
- KLF3-AS1 (KLF3 antisense RNA 1)
- ITGB1BP1 (integrin subunit beta 1 binding protein 1)
- AKR1B1 (aldo-keto reductase family 1 member B)
- ARIH1 (ariadne RBR E3 ubiquitin protein ligase 1)
- P4HA2 (prolyl 4-hydroxylase subunit alpha 2)
- UBE2C (ubiquitin conjugating enzyme E2 C)
- FBXO9 (F-box protein 9)
- ATP2A3 (ATPase sarcoplasmic/endoplasmic reticulum Ca2+ transporting 3)
- PRCP (prolylcarboxypeptidase)
- CPD (carboxypeptidase D)
- LHFPL6 (LHFPL tetraspan subfamily member 6)

Down-regulated or lower (123):
ABCC3, ACTB, ADAMTS2, ADO, AICDA, AKTIP, ALDOB, ALOX5AP, AMD1, AMDHD2, ANK1, APPBP2, ARHGAP33, ARHGEF7, ASF1B, ASPH, ATP13A3, ATP5MG, ATP8B4, ATXN7L1, BABAM2, BCAR3, BCAT1, BMP3, BMP7,
BNC1, BNC2, BTF3, BTN2A2, CADM4, CALM1, CALU, CAPRIN1, CASKIN2, CD24, CD27, CD33, CD69, CD81, CDC42BPA, CDK10, CEACAM5, CEP97, CES3, CHN2, CLEC7A, CLIC4, CLN3, CLOCK, CNTLN,
COCH, COL4A6, COPB2, CREBBP, CREBZF, CRK, DCK, DLD, DPYD, DPYSL4, DUSP3, EGFR, EIF5A, ENOPH1, EPB41L1, ERBB2, ETF1, EXOC2, FAM53B, FBXW10B, FEZ2, FLJ11292, FOXO3, GAPDH, GHR,
GM2A, GOLGA2, GPATCH8, GPLD1, HAX1, HBB, HES1, HFE, HNRNPL, HOXB8, IDH2, IFNA14, IFNA16, IGF1R, IQGAP1, KCNN2, LMF2, LSR, MELK, MYL9, NDUFS3, NMT1, NPRL3, NRF1, NRXN2,
NUP188, PEBP1, PLS1, POU4F2, POU4F3, PPP4C, PRKCI, RAB11FIP2, RADX, RETREG2, RPL23AP7, RRN3, SNHG20, STAMBP, TBC1D9, TDRD3, TM9SF3, TMCO1, TMEM267, TSPAN3, TWF2, WASF3, ZNF586

Gene set: CPC006 A375 24H-sb 225002-11.1
